Set: Down-regulated Genes In Cerebellum Of N171-82Q Mice GSE107613
Species: Homo sapiens
Database: Enrichr library HDSigDB Human 2021
Study: GSE107613
Set type: gene signatures collected for Huntington's disease research
Resource: https://www.hdinhd.org/

Genes (247):
SEBOX, SIPA1L1, ZNF467, RET, PLXNA4, GALR1, PEG10, STAP2, HEY1, SYNE2, NME3, AJM1, NDP, PRAG1, IL33, BMP1, AK4P3, TMEM141, ASIC1, CAMKK2, ARMH4, LAYN, STK10, DNAH11, ITGB5,
TSPAN18, KIAA0513, FOXRED2, STAC2, PLCXD3, MCAM, ANKRD34A, MYBPC3, NREP, HSPA12A, ST8SIA5, TLL1, MARVELD2, SPTSSB, CCDC63, MAMSTR, TMEM231, SYT12, DNASE2, ITGA7, MAF, TSLIG1, CFAP74, EPHX1, BTG1,
CNTNAP1, XK, CABP1, TYRO3, WNT7A, SLC16A11, GLS2, AIFM3, CCDC74B, CRHR1, CEP95, CCDC120, RORC, SPP1, LINC02210-CRHR1, PRR14L, NAB2, MEGF11, TIAM1, FMN1, MAPK11, RASGEF1B, INPP5J, DNAH6, RAB37,
CACNG3, TBC1D25, IGFBP5, ADAMTS3, PHOSPHO1, CCDC74A, UBASH3B, RGL3, ADAMTS10, SLC8A2, PDK2, MAPK12, PRKCD, ODF2, RAMP3, KLF10, LDLRAP1, RPP25, RASL11B, SPACA6, PTPRT, FAT3, AK4, EML3, TLE2,
MMP17, RGS6, CCDC28B, LTBP2, HMCN1, STRIP2, PSD, GPRC5C, KCNJ9, PPARGC1B, CGNL1, TMEM108, PLEKHO1, PLCD4, GRM4, APPL2, TPPP3, DUSP1, RFLNB, SUSD2, PAPPA, FZD7, TBATA, ESYT1, DBH,
CA9, CLSTN2, NEXN, BHLHE40, SLC2A12, TUBA4A, ROR1, MTMR11, SNRK, EXPH5, IL20RB, GMPR, ABCC8, CNNM4, LURAP1, CBLN1, KAT2B, MUS81, MRTFB, SVEP1, PDE2A, DAAM2, HAPLN4, VWA7, TAS2R60,
GOLM1, PIP5K1B, MIF4GD, NTNG1, ABHD14B, DUSP5, RASD2, JADE2, EOMES, CA4, GPCPD1, ETS2, KLC2, GPX3, PAQR7, GALNT16, FAM135B, NT5C1A, PCBP4, JUP, CRACDL, CHIA, KCNQ2, RIF1, KCNC1,
TMEM266, MRGPRF, GJD2, PENK, SORCS1, MPZL3, RNF122, DIAPH2, PTPRU, CERKL, PRRT2, WSCD2, CRYM, RNF152, GCNT1, NAB1, CAMKK1, PRR16, PLEKHF1, PEAK1, TMEM132A, CAMTA1, CHST15, PLK5, ADCY1,
RTN4RL1, USP28, ARHGEF37, CHRNA3, GRK3, OVGP1, CPLX2, SEMA7A, HR, HLCS, GRK5, KNDC1, EPN3, GRB7, TRIM62, CERCAM, PLEKHH3, DENND2B, AIRN, GRM2, TUBB3, TUBG2, STAT2, ST3GAL5, SYT7,
AQP6, TUBG1, FAM131B, SMARCD3, PAGR1, LGI2, RDH5, CAMK1G, GABRQ, DACT1, DHRS11, ZMYND8, AGBL2, AMPD2, ABCA8, RNF123, KCNIP4, CAMK1D, TMEM62, FAM131A, NFIC, PITPNM3
